Organism: Homo sapiens
Source: Enrichr library LINCS L1000 Chem Pert
Set type: genes differentially expressed after treatment with a drug or compound
Resource: https://clue.io/

Up-regulated or higher (59):
AAK1, ACAA2, ACTL7A, ADCYAP1, ADH5, ADSL, ALPK3, ANXA2P2, APAF1, APOE, ARHGAP35, ATAD2, BCKDK, BCL10, C5, CALCRL, CARMIL1, CDK16, CFH, CHCHD7, COPS8, CROCCP3, DMAC2, DNAJC6, DNTTIP2,
DPM2, DPT, EDA, EDEM2, ETAA1, FBXO5, GAPDH, GRM4, GRM5, IGHM, IL22RA1, ILK, INHBE, JUN, KAT6A, KLHL26, LEPR, MAGOHB, MFNG, MLF1, MTHFD2, MVB12B, NPRL3, PHC1, PLK1,
PPFIBP2, PTGDR, PTK2B, RBM6, TAF4, TBC1D1, TM2D3, TRIM13, UBE2C

Down-regulated or lower (18):
ABHD2, ATP5F1D, CALY, CDK10, EED, ERBB3, FUT6, GNPDA1, HAVCR1, HSPD1, KRT19P2, LPGAT1, LYRM1, NUSAP1, RFX5, TP53BP1, TRAM2, TUBB6

Gene list: CPC019 HA1E 6H-BRD-K58288048-10.0
